CPC013 A549 24H-BRD-K80786583-10.0
Homo sapiens, Enrichr library LINCS L1000 Chem Pert

Set type: genes differentially expressed after treatment with a drug or compound
Resource: https://clue.io/

Up-regulated or higher (101):
C5, FICD, STK10, NR0B1, ADCYAP1, AMDHD2, TRIM13, BHLHE40, ASCL1, SLC29A1, AGL, ASCL3, GNB5, FRS2, NPC1, EPN2, CTSS, RNASEH2A, ZWINT, ADRA1A, ABCA5, MLNR, OTOF, ELP4, CTRB2,
CASP6, NAXD, SPPL2B, CACYBP, AK2, CDC14A, ATF2, VIPAS39, CLCNKB, AHR, PRKAG2, NPRL3, IFNA2, MLLT11, CFH, HUS1, AQP1, PMAIP1, FOXG1, DCAF6, CLASP2, INF2, ADCY2, CHRDL1, CYP2E1,
ABCA6, CCL25, HEMK1, SNCA, PTN, DPM2, ID2, ATN1, CLN5, ASB4, ARHGDIA, GHR, PLSCR2, HCRT, PDLIM1, SLC38A6, TBC1D1, GPR65, PLXDC1, ABI2, ERLIN1, IDUA, CALM1, BIRC2, DTL,
EPHA3, SOX11, DSG2, CCKAR, NR0B2, RTN3, EP400, CDC40, DLGAP4, KCNJ12, APEH, GUCY1B2, MVB12B, GNL3L, SLC30A10, CACNA1D, CRBN, CBLL1, GUCY1B1, ABCA4, PODXL, CAV2, IFT122, RIMS2, UTP25,
IL16

Down-regulated or lower (58):
FDFT1 PAFAH1B3 BTD OXCT1 ADAM3A PTPRF CLSTN1 DYNLL1 SCAMP1 CES3 DMWD AHCYL2 C1orf35 KCNK7 C2CD2 GABRR2 CFAP68 EPOR DLX4 CORO1A ADGRB3 CHD7 FGFR2 PRKAR1B STAT5B
DUSP3 CYP51A1 CLDN15 AVEN GRM1 BMP10 SMC4 CNGB3 ADCK2 CUL4B ARHGAP15 ZNF232 IL1R1 ARHGDIB CD86 AURKA ATF4 ARL4A LAMA3 RAC2 SLC14A2 GUCY1A2 FPGS DEGS1 PRB1
APBA1 HSPA13 BTN3A1 DAPK2 PLEKHH3 VPS26C ZNF586 ARIH1
